Compound: indometacin
Species: Homo sapiens
Database: DSigDB
Evidence: expression signature from Connectivity Map microarrays

Down in MCF7 cells (2):
- PKP2 (plakophilin 2)
- ZNF512B (zinc finger protein 512B)

Up in MCF7 cells (13):
PIP5K1A FCHSD2 ZNF652 IDS MYBL1 GNL3L ZFP36L1 ARHGAP35 HMGCS1 PTPRO CYP1B1 SEPTIN9 ARHGDIA

Down in PC3 cells (6):
CCN2 COL5A2 COPA FZD8 GNA13 TAF9B

Up in PC3 cells (47):
ABHD6, AKR1C3, AMIGO2, ANGPTL4, AREG, ATF3, ATP6V1C1, BHLHE41, CAND1, CASP7, CD46, CHMP2B, CITED2, FABP4, FBXO11, GDE1, GJA1, HERPUD1, HMOX1, HS3ST3A1, HSPA5, IFRD1, KLF4, KLF5, KTN1,
LPIN1, MAP4K3, NAMPT, NFE2L3, PANK3, PHLDA3, PLIN2, PMAIP1, PRELID3B, PTGER2, RHOB, RRN3, SLC30A1, SNTB1, TFB2M, TMED7, TMED7-TICAM2, TMEM135, TNFRSF21, TSC22D2, UBQLN2, VEGFA

Up in SKMEL5 cells (1):
HERPUD1
